# K562 GIVINOSTAT 1ΜM 24H

Organism: Homo sapiens
Source: Enrichr library Sciplex Drug Perturbation Signatures 2025
Set type: genes differentially expressed after treatment with a drug or compound
Resource: https://jaspar.elixir.no/

Up-regulated or higher (498):
SYAP1, MPZL1, ELOVL1, ATP2B4, XRN1, TUSC3, UBE2D2, AGPAT4, PRKN, STK24, ARHGEF12, XRRA1, HEPH, DMD, BTBD2, TPM3, UBE2B, LAMP2, MYLIP, SIPA1L3, RPS6, STYXL1, EFHC1, ATM, GTF2F2,
SSBP2, MAGI3, SAMSN1, ARF4, PPP1R21, TMEM131L, CHST11, BCAS3, ZFAND6, EEF1A2, CFAP299, NUMB, RAB3IP, TMEM135, TNIK, MICAL3, IL1R1, KRT18, SPTBN1, SLC7A8, IFT81, SND1, ANKIB1, CNNM2, EPHB6,
KCTD20, SS18L2, MAP3K14, SSBP3, SIPA1L1, CCSER2, BTBD9, EPB41L2, DHRS2, BCOR, IFI6, HERC4, HERC1, NHSL3, TRAPPC9, PLEKHH2, RHCE, SH3GL3, DAPK1, GLCE, SORBS1, RNFT2, WAPL, FOXO3, XPR1,
ARMC9, CDK19, TFF1, DOCK4, TYW1B, TXK, TANC2, MYO9A, ADD1, CSTPP1, IL16, RPS10, GMDS, TNRC6B, NBEAL1, PPP6R3, SNX29, PEX6, PLAT, ARID5B, IFNAR2, TMEM164, PRR14L, HDHD3, DHTKD1,
FER, TTC3, MAPRE3, STX7, IGSF1, FAM117A, SPPL2A, ZNF124, DIAPH3, VIM, RPLP2, ARID3A, DCAF6, LOC112694756, PI4KA, NPAS1, INTS9, JAK1, CDC14A, RPS18, MFSD12, BBS9, IL23R, SLC2A3, GALNT12,
ELF2, MARCHF2, DNAJC1, RNF24, FN1, UBA6, MAPKAP1, JARID2, CPEB4, EEF2, RAB8B, PLB1, STAT3, KHDC1, APPBP2, ADGRB3, SESN3, GALM, SBNO1, COL25A1, GRK5, CLIP2, ZSWIM6, HIBCH, MED13L,
BMAL2, PPCDC, MAP4K3, HSPG2, CA8, ZNF367, BPNT1, PPP1R12B, TOP2A, GAD1, MACO1, PCCA, ERO1B, MAML3, CLIC4, STIM2, EIF4G3, COX6A1, RNF13, ACACB, RAB31, TTBK2, IL6ST, CREG1, FBXW8,
COL1A1, OSBPL6, MAN1A1, GNGT1, SLC44A5, ZNF821, TAOK3, SRPK2, RICTOR, PARD6B, STX5, APBB2, GOLGB1, ZNF627, CTSB, RPS6KA3, LLGL2, FOXO1, RAI14, ARHGAP28, TIMP1, VCL, RABGAP1, GNG7, ANKRD33B,
PRKAR2B, EML6, HIP1, R3HDM2, PIP4K2A, PLEKHB2, PPFIA1, SYCP2L, AP1S2, PIK3C2A, ANXA4, VPS8, PTGES2, CSPP1, RYR1, MGAT5, ARPC2, USP9X, PIK3R1, SSR1, TP63, BMP2K, ASCC1, ACSL3, SLC27A2,
AFF1, ZKSCAN1, GPHN, STXBP1, USP49, ARID3B, PCNX1, VDAC2, CRISPLD2, RAB1A, RREB1, RSU1, SBF2, TXNIP, FBXW7, IQGAP2, CDK13, GYPE, ASAP1, USP48, PRKCSH, SLC35D4, UBE2H, H4C8, ELMO1,
SEPTIN6, PDZD8, CAPZA2, RAB3B, FCHSD2, CAMSAP2, RPL13A, RPL28, CREB5, CREB3L2, MBD5, MORC2, SRGAP2, PTPRJ, MBOAT2, EPB41L5, RERE, CBFA2T2, CMBL, H2BC15, DNM3, RYBP, ATP2B1, SDCCAG8, ZNF169,
AMN1, TNFRSF1B, RSBN1, STON2, DNM1, RPS11, TMBIM6, SIK3, MAN1A2, STK4, CCS, RUNX1, RPL12, INSR, DNAI4, ATP11B, TBC1D5, FAM3C, RNF182, FADS2, EDEM3, RELN, GAPDH, ARHGAP26, KANTR,
FBXO11, UBE2E2, SFTPA2, ST6GAL1, SWI5, EXTL3, SERPINE1, SAMD1, FRYL, RPL18, RSBN1L, SPTAN1, ARL13B, FTH1, NES, APLP2, RNF168, SPRED1, PLIN5, FBXL18, SLC36A1, RALA, RAB7A, TCF7L2, PRKCI,
FGD4, TOR1AIP2, SPATS2, GMCL1, MACC1, MED15, SPOPL, CROCC, SLC27A1, MIER1, RPS7, NRXN3, ACVR1, ANKS1A, NR2F2, NLK, CLSTN1, ITPR2, RPLP1, KRT8, ELAPOR2, KLHL5, PLBD2, SORT1, RSRP1,
FLNB, KDM6A, WDR27, ALDH1A1, ALMS1, NFAT5, CALU, NEO1, STK38, MOB1B, KRT19, MYT1, FNIP2, RPLP0, HYCC1, SNAP29, ELL2, HPCAL1, RSPH3, NEK7, THRB, PTP4A2, PLD3, EXOC6B, TMEM154,
SPATA17, PBX1, SLC17A5, HBA2, HOMER2, STX16, RAP1GDS1, TMEM232, ECE1, GOLM2, TPT1, MAPK1, YWHAQ, CCDC57, IQGAP1, MAP1B, KAZN, LYPLAL1, ITGB1, MBNL2, RGS20, TOM1L2, KDM5B, LAPTM4B, LIMA1,
ARID4A, SIMC1, RILPL1, CLTCL1, DMXL1, KSR1, FBXL2, ATP1B2, VOPP1, TP53BP1, CFAP161, PTEN, FBXL20, MIA3, MICAL2, SSH1, HS2ST1, RHPN2, SCAPER, ACER3, BTG1, PKM, MED23, EPB41, LCMT1,
GMPR, CYTH1, TBC1D2, PACSIN2, HIVEP3, MFGE8, STAU2, GALNT6, PPM1E, ATG5, MAPKAPK2, ENSA, EGR1, DIPK1A, COL26A1, ATP8A2, CYRIA, BSG, NSMCE2, STARD9, ANXA1, RB1CC1, UVSSA, ARL15, FNBP1L,
CAPZB, RPL32, TMCC1, TRPS1, PPFIBP1, TRIM33, NPL, NARS2, RPS19, LTBP1, KIAA0319L, MAST3, AKIRIN1, SORCS1, SPIDR, FAM184A, CALN1, BICD1, MYB, COPG2, ULK4, AAK1, EML4, PCBP3, SERP1,
NR6A1, RCC1, SLC11A2, TOP6BL, GTF3C1, NCOA3, SMIM14, TMEM50B, TEX15, PPP3CA, SLC20A1, SENP7, RPS12, GABBR1, KCNAB2, RABGAP1L, OAZ2, DNAJC6, ZCCHC17, KLHL29, TSPAN5, RPS2, PRKAG1

Down-regulated or lower (498):
BRCA1, SMARCC2, KIF2A, SON, PHF19, SETD2, TRIM24, FAM120A, FAM193A, MAML2, BCAT1, MTHFD1L, SLTM, REEP3, ACO2, PDE3B, NFIA, MKI67, LIN28B, CCAR1, CLIP1, WARS1, VEPH1, MYO9B, STAG2,
SLC2A1, RSL24D1, GATAD2A, EIF3B, CDC45, AP2B1, PGK1, KCNQ5, UQCRH, EMC3, SLC25A21, FOSL1, CPED1, YME1L1, OSBPL3, TAF3, ASPM, DDX46, ABL1, PCDH9, EEF2K, TMEM131, BMPR1A, HIRA, EIF2B3,
HMGCR, LUC7L, PTK2, IGF2BP1, YES1, GPHRA, ZNF562, CEP192, LRCH3, WDR33, NOL4L, ITSN2, LRRC61, CRPPA, DRC8, DCAKD, PRKAR1B, ZEB2, CSDE1, ATAD5, NGLY1, STRN3, PTPRC, PPA1, R3HDM1,
LRP8, TFPI, APOC1, AGO2, PUM1, BCL2L13, FGF13, RNF216, THADA, ARHGAP6, BRAF, SLC7A11, SLC19A1, TAPBP, NCAM2, TMEM181, UBE2E1, U2SURP, BRWD1, XPO4, ANKRD11, SLC38A1, MTOR, EXOC4, DARS1,
ERBIN, NUP155, TCERG1, TTC27, XPOT, GIGYF2, URB1, USP15, SUSD1, DIAPH1, CLSPN, PTPRA, FUBP3, PSMA1, NR3C1, MTHFR, MMS22L, TET1, TALDO1, PEX14, EIF4B, UBE4B, DIP2B, CNOT1, PAFAH1B1,
INO80, TNPO1, FAM13A, EZH2, KLHDC10, F2RL3, TUBB, GSE1, NMU, ARMC8, EGLN1, REV3L, NIBAN1, PPP1R9B, DDX56, RABGEF1, TASOR2, KIF13A, MAP3K20, ZMYND8, EIF4G2, STAT5B, ARFGEF2, PRP4K, FDPS,
LARP1, XRCC6, SLC6A6, TNPO3, BICRAL, KIF20B, TLN1, PPP2R5C, STK40, P4HA1, CUX1, COA1, ARFGEF1, NSD3, ENO1, MARCHF6, MCM4, NCAPG2, HECTD4, SPTA1, HIPK2, FNBP4, ELOF1, PLEKHA5, FAM171A1,
ASF1B, AP3B1, ESRRB, RHOT1, NSMAF, SLC29A2, GART, MUSK, ANP32B, FANCI, TFRC, MYO19, ABHD2, SATB2, AK1, ASH1L, ADAMTS3, E2F3, RANBP9, EIF4G1, HELZ, FBXO28, BAZ1B, IGF2BP2, CDCA8,
UBN2, PSMD5, ZBTB35, STXBP5, BBX, TET3, DTL, SRSF4, CEP350, NAA25, LIMS1, ANK1, AKAP10, NMT1, CTBP2, ESYT2, RBM39, PRELID2, CAPZA1, NUP153, CDK5RAP2, SLC39A11, SEMA4B, MND1, METTL8,
VKORC1L1, XPO5, FOXN2, MDN1, CLIC1, KHDC4, SET, TPX2, MED13, SMIM44, ETNK1, WRN, WT1, GNB1, ARHGAP24, NF1, STAT5A, GPATCH8, SMCHD1, MEIOB, KNL1, RFWD3, TMEM165, CENPF, IDE,
SRRM1, SGMS1, CAB39, TMEM59, RLF, PPP6R2, PDCD6IP, HS3ST3A1, ARHGAP21, MSI2, LARP1B, PRKCB, TRAPPC10, SF3A3, AGPAT3, PDSS2, CXXC5, FBXO17, ANKRD17, USP8, METTL2B, GDA, ZNF83, BPTF, SDHB,
HSPA9, IMMP2L, PPIL2, PTPN7, SAMD4A, OGDH, POLA1, YARS1, PDIA3, SEPTIN11, QSER1, USP47, SOS2, TPR, HCFC1, MYO18B, EIF3A, NCOR1, NIPBL, PRKCA, ABL2, SOS1, CCNF, AGAP1, DHX30,
RBM15, CNTNAP2, LYRM4, CHD4, HNRNPA2B1, NPLOC4, SRRM2, KMT2E, CCDC91, CMC4, HSPA5, ARID1B, RHAG, MLLT10, SUCLG2, HSP90AA1, MON2, PUS7, POM121, MTDH, ETV6, RSRC1, ILF3, HMGCS1, ABCA3,
POTEF, CLPTM1, LATS1, PDIA6, DNAJC11, LRIF1, MOB3B, FBXL13, VPS72, PSMD8, HSP90AB1, ARHGAP11B, UBR4, NSD2, TENT2, TRAP1, CENPP, SCD, AARS1, ZNF644, PIEZO1, LONP1, NUCKS1, CLNS1A, UNC13D,
MBNL1, PSME4, RBL1, PRKDC, ATF7IP2, GCN1, SEMA3A, WDR43, HSP90B1, VPS45, NUP214, KPNB1, NPEPPS, PIK3CB, ECPAS, RBM6, NUP210, TAOK1, ZC3H7B, GABPB2, SEL1L3, ACACA, ELOVL6, IARS1, ANKLE2,
RBBP4, APTX, PDS5A, MMAB, ADCY7, ACTR3C, CLASP2, SMC4, ADGRV1, TRA2A, FBXO42, DOCK8, LARS1, AIG1, GOLGA4, PBRM1, SLC25A13, SMYD3, HDLBP, BAZ2B, LRRC8B, ANAPC16, CBFA2T3, TNPO2, HNRNPD,
MAST2, DENND5A, COMT, USP34, PHACTR4, CCNY, TGFB1, ZFPM2, INTS7, CSNK2A2, IGF2BP3, PTBP2, TRIM27, FAF1, NIPSNAP2, RPTOR, SLCO2B1, PDE8A, ATP5F1C, ZCCHC7, VPS13D, PFKFB4, CDC27, SUZ12, TUBA1B,
KLHDC4, RABL6, FHIT, BAZ1A, ZNF207, LDLR, MLXIP, MAP2K1, PNPT1, EIF4E, ACSS2, CEP85L, GBE1, TNRC18, MINK1, ANKRD12, PCSK6, FANCA, CDKAL1, SCAF11, ATAD2B, CDIN1, TAF15, TRPC4AP, TAC4,
CFDP1, EIF2S2, APBA2, EPC2, DDX6, CEP295, HIBADH, DYNC2I1, NSD1, RORA, ZNF282, HP1BP3, JAK2, SQLE, MACF1, GALNT5, SLC25A17, CUL1, HBG1, IGF2R, TMEM41B, CERS6, GPC5, NFATC2IP, P4HB,
ST8SIA6, PPIG, ATG7, CFH, AFF4, ZC3HC1, KIF2C, DNA2, RSF1, TRAF3, JMJD1C, GGNBP2, GOLPH3, SMARCC1, TMEM245, MVD, HEATR1, ACTN4, ENOSF1, MSN, PA2G4, LCORL, GNPDA1
